# Tubulin inhibitor 6_CFPAC-1

Organism: Homo sapiens
Source: Harmonizome dataset Tahoe Therapeutics Tahoe 100M Perturbation Atlas
Set type: drug perturbation
Association: gene-drug perturbation associations by differential expression of gene following drug perturbation
Measurement: gene expression by RNA-seq

Tubulin inhibitor 6 perturbation in CFPAC-1 cell line (Tahoe Therapeutics)

Increased expression (100):
- SAMD4A (sterile alpha motif domain containing 4A)
- SPTBN1 (spectrin beta, non-erythrocytic 1)
- FNDC3B (fibronectin type III domain containing 3B)
- SMAD3 (SMAD family member 3)
- APLP2 (amyloid beta precursor like protein 2)
- ZSWIM6 (zinc finger SWIM-type containing 6)
- APP (amyloid beta precursor protein)
- AHNAK (AHNAK nucleoprotein)
- HSP90B1 (heat shock protein 90 beta family member 1)
- MYOF (myoferlin)
- DTNA (dystrobrevin alpha)
- DOCK5 (dedicator of cytokinesis 5)
- HIVEP2 (HIVEP zinc finger 2)
- RUNX1 (RUNX family transcription factor 1)
- MYH9 (myosin heavy chain 9)
- MYO1E (myosin IE)
- SDC4 (syndecan 4)
- HNRNPC (heterogeneous nuclear ribonucleoprotein C)
- PPP1R15A (protein phosphatase 1 regulatory subunit 15A)
- NRIP1 (nuclear receptor interacting protein 1)
- NR3C1 (nuclear receptor subfamily 3 group C member 1)
- FAM107B (family with sequence similarity 107 member B)
- ANKRD11 (ankyrin repeat domain 11)
- EFNA5 (ephrin A5)
- DSCAM (DS cell adhesion molecule)
- ARRDC3 (arrestin domain containing 3)
- NEDD4L (NEDD4 like E3 ubiquitin protein ligase)
- PFKFB3 (6-phosphofructo-2-kinase/fructose-2,6-biphosphatase 3)
- TBC1D8 (TBC1 domain family member 8)
- TRIO (trio Rho guanine nucleotide exchange factor)
- APOL1 (apolipoprotein L1)
- CANX (calnexin)
- PPARD (peroxisome proliferator activated receptor delta)
- ABTB2 (ankyrin repeat and BTB domain containing 2)
- CMIP (c-Maf inducing protein)
- LPP (LIM domain containing preferred translocation partner in lipoma)
- ASPH (aspartate beta-hydroxylase)
- P4HB (prolyl 4-hydroxylase subunit beta)
- WWTR1 (WW domain containing transcription regulator 1)
- PTPN14 (protein tyrosine phosphatase non-receptor type 14)
- DST (dystonin)
- GBE1 (1,4-alpha-glucan branching enzyme 1)
- MAP4K4 (mitogen-activated protein kinase kinase kinase kinase 4)
- VEGFA (vascular endothelial growth factor A)
- VMP1 (vacuole membrane protein 1)
- CAMK1D (calcium/calmodulin dependent protein kinase ID)
- ARIH1 (ariadne RBR E3 ubiquitin protein ligase 1)
- GOLGB1 (golgin B1)
- CTNNA1 (catenin alpha 1)
- GRB10 (growth factor receptor bound protein 10)
- FHIP1A (FHF complex subunit HOOK interacting protein 1A)
- HSP90AB1 (heat shock protein 90 alpha family class B member 1)
- ARHGAP26 (Rho GTPase activating protein 26)
- KIAA1217 (KIAA1217)
- PHF3 (PHD finger protein 3)
- HNRNPA1 (heterogeneous nuclear ribonucleoprotein A1)
- EXT1 (exostosin glycosyltransferase 1)
- OGA (O-GlcNAcase)
- INTS6 (integrator complex subunit 6)
- STC2 (stanniocalcin 2)
- HLA-C (major histocompatibility complex, class I, C)
- BZW1 (basic leucine zipper and W2 domains 1)
- ITGA2 (integrin subunit alpha 2)
- PITPNC1 (phosphatidylinositol transfer protein cytoplasmic 1)
- ABL2 (ABL proto-oncogene 2, non-receptor tyrosine kinase)
- NPAS2 (neuronal PAS domain protein 2)
- SEPTIN9 (septin 9)
- TTC3 (tetratricopeptide repeat domain 3)
- UBE2H (ubiquitin conjugating enzyme E2 H)
- JAK1 (Janus kinase 1)
- RAD51B (RAD51 paralog B)
- SEMA3C (semaphorin 3C)
- SPSB1 (splA/ryanodine receptor domain and SOCS box containing 1)
- KANSL1 (KAT8 regulatory NSL complex subunit 1)
- NABP1 (nucleic acid binding protein 1)
- NPM1 (nucleophosmin 1)
- AKAP12 (A-kinase anchoring protein 12)
- CRIM1 (cysteine rich transmembrane BMP regulator 1)
- RAB10 (RAB10, member RAS oncogene family)
- EIF4A2 (eukaryotic translation initiation factor 4A2)
- MYL6 (myosin light chain 6)
- MACF1 (microtubule actin crosslinking factor 1)
- LRBA (LPS responsive beige-like anchor protein)
- UBASH3B (ubiquitin associated and SH3 domain containing B)
- PLEC (plectin)
- TBC1D22A (TBC1 domain family member 22A)
- HUWE1 (HECT, UBA and WWE domain containing E3 ubiquitin protein ligase 1)
- GLS2 (glutaminase 2)
- IGF2BP2 (insulin like growth factor 2 mRNA binding protein 2)
- HDAC9 (histone deacetylase 9)
- TFPI (tissue factor pathway inhibitor)
- TPM3 (tropomyosin 3)
- PCBP2 (poly(rC) binding protein 2)
- ALCAM (activated leukocyte cell adhesion molecule)
- KYNU (kynureninase)
- GFPT1 (glutamine--fructose-6-phosphate transaminase 1)
- HSPA5 (heat shock protein family A (Hsp70) member 5)
- BIRC3 (baculoviral IAP repeat containing 3)
- HKDC1 (hexokinase domain containing 1)
- DENND4A (DENN domain containing 4A)

Decreased expression (100):
TMSB10, PTMA, GAPDH, MMP7, MT2A, ERO1A, FTL, IFI27, VIM, S100A6, NDRG1, TPT1, HMGA1, KRT19, MT1X, S100A10, HIF1A, FTH1, CD55, TM4SF1, SCD, RPL35A, RPS24, WSB1, RPLP1,
HLA-B, CALM2, ITGB1, CNRIP1, ISG15, CSTB, RPS21, SLC38A1, F3, TMSB4X, RPS19, B2M, PLAUR, LY6E, PGK1, S100A11, CP, FAM162A, RPS29, IFI6, RPL11, ARPC2, EIF1, RPS23, RPL34,
ZFP36L1, COXFA4L3, IFITM1, PKM, EGR1, RPL19, NUCKS1, RPS8, LAMB3, SERPINB1, PLAT, IER3, NPEPPS, TAGLN2, GNAS, TOP2A, NAMPT, OSMR, YWHAB, TUBB, JUP, H1-0, RPL23, RPS14, PFN1,
IFITM3, RPL37A, RPS6, LMNA, ARL6IP1, TSC22D2, RPL9, RPL31, ZMYND8, NCKAP5, RPS25, CLDN4, PPDPF, SLC25A36, RPL36AL, ANXA2, RPS27A, POTEF, RPLP2, RTN4, RRBP1, RPL28, RBPJ, RPS27, TPI1
